Gene set: Nippostrongylus brasiliensis_mouse_lung_GDS2024_microbe:146
Species: Mus musculus
Database: Enrichr library Microbe Perturbations from GEO
Study: GDS2024
Set type: genes differentially expressed after infection
Resource: http://www.ncbi.nlm.nih.gov/geo/

Up-regulated or higher (203):
Aco2, Acta1, Acta2, Actb, Actg1, Adipoq, Alas2, Alb, Alox5ap, Apoa1, Apoa2, Apoc1, Apoe, Atp5f1b, Atp5f1d, Atp5mc3, Atp5me, Atp6v0c, Bgn, Ca3, Ccl6, Ccl9, Cd68, Cd9, Cdkn1a,
Cfd, Chchd2, Chia1, Chi3l1, Chil3, Ckm, Cldn5, Clec4n, Clec7a, Clu, Col1a1, Col1a2, Col3a1, Col4a1, Col5a2, Cox4i1, Cox5a, Cox5b, Cox6a1, Cox6b1, Cox6c, Cox7a2, Cox8b, Coxfa4, Cpm,
Creg1, Csrp1, Cstb, Ctnnb1, Ctsb, Ctsc, Ctsd, Ctsh, Ctsk, Ctss, Ctsz, Cxcl15, Cyba, Cyc1, Cyp2e1, Cyp3a11, D17H6S56E-5, Dbi, Dynlrb2, Ech1, Eef1a1, Eln, Elovl1, Eno1b, Etfb,
Fabp4, Fabp5, Fasn, Fga, Fn1, Fstl1, Fth1, Ftl1, Ftl2-ps, Gapdh, Rps18-ps6, Gm12481, Gm16374, GM3601, Gm8225, Gpx1, Gpx4, Grn, Gyg1, H2az1, Hadh, Hba-a2, Hbb-b1, Hbb-b2, Hexa,
H2ac23, Hmox1, Hp, Il33, Itgb2, Lcn2, Lcp1, Ldha, Lgals1, Lgals3, Lilrb4a, LOC100048884, Loxl1, Lpcat1, Lpl, Lrg1, Lrrc23, Lyz1, Lyz2, Mcemp1, Mdh2, Mfap4, Mgp, Mup2, Mup7,
Myh1, Myh2, Myl6, Naca, Napsa, Ndufa1, Npc2, Nr1d1, Ear2, Oaz1, Oaz1-ps, Pcna, Pld3, Plin2, Prdx1, Psap, Pygl, Retnla, Rnaset2b, Rpl15, Rpl17-ps10, Rpl19, Rpl23a, Rpl27a, Rpl28,
Rpl31-ps12, Rpl31-ps17, Rpl38, Rpl39-ps1, Rpl41, Rpl6, Rpl7a, Rplp0, Rplp2, Rps14, Rps15, Rps16-ps2, Rps17, Rps2, Rps26, Rps28, Rps3a1, Rps5, S100a11, S100a8, S100a9, S100g, Scd1, Scgb1a1, Scgb3a2,
Serpina1c, Serpina3k, Sftpa1, Sftpb, Sftpc, Sftpd, Sgk1, Slc34a2, Spp1, Tceal9, Hc, Thrsp, Tkt, Tmsb10, Tmsb4x, Tnnc2, Tpt1, Trf, Ttr, Tuba1a, Tuba1b, Tubb5, Tyrobp, Uba52, Ucp1,
Uqcrc1, Wfdc2, Wfdc21

Down-regulated or lower (397):
Arrdc3, Ppp3ca, Fos, Selenok, Rpl7, B2m, Thbd, Lratd2, Pdgfa, Fdx1, Reck, Irf1, Ly6e, Arhgdia, Rpl14, Tppp3, Scnn1a, Alas1, Icam1, Dnajb9, Saraf, Map7d1, Iigp1, H1f0, Ubl3,
Hnrnpk, Gsta4, Tef, Ctla2a, Nherf2, Eif4a2, Cers2, Pon1, Nr1d2, Fendrr, Bpifa1, Ptma, Rab7, Tmem50a, Calr, Tmcc3, H2-T23, Tcf21, Cyp2f2, Xdh, Aplnr, Csgalnact2, Myh14, Hilpda, H3f3b,
Cavin2, Gm19579, Cyp2s1, Cyp4b1, Ly6c1, Lamp1, Tmem205, Hnrnpul1, Adrb2, GM19558, Ccn2, Laptm4b, Nfkbia, Hmgb1, Gm12191, Akap5, Rps7, Zfyve21, H2-Q7, Ccl5, Id3, S100a6, Tjp1, Hs3st1, Psmb9,
Rheb, GM19974, Cadm1, Hspa8, Iscu, Igfbp5, Tmt1a3, Tmem100, AW112010, Tm4sf1, H2-K1, Prdx6, Pdpn, Cdo1, Rras, Prpf8, Pdlim2, Myh10, Serinc3, Bag1, Neat1, Myadm, Tmt1a2, Cyb5a, Aplp2,
H2-D1, Gng11, Nek9, Ptms, Sparcl1, Adgrf5, Tmem204, Tspan2, Pde5a, Ccl8, Hspb1, Ca4, Abca8a, Cyp2a5, Gm13430, Ogn, Cdc42bpg, Cnbp, Scel, Bmpr2, Ctdsp1, C78339, Gpm6a, 3930401B19Rik, Igfbp2,
St8sia4, Ctdspl, Ly6a, Adh1, Pxdn, Gm6788, Itm2c, Nckap1, Sod1, Hnrnpa3, Mapk3, Cnn3, Gbp2b, Adgre5, Tns2, Postn, Tns1, Dpysl2, Slco2a1, Dock9, Ramp2, Prx, Cnppd1, Ywhab, Myl12a,
Serping1, Serinc1, Vegfa, Morf4l1, Txnip, Selenow, Timp2, Smad6, Rhob, Hmgn1, Gucy1b1, Pgrmc1, Tmbim6, Tspan4, Ddx17, Scnn1g, Phldb2, Ptprb, Aqp1, Gpx3, Rps6-ps2, Golga7, Dusp1, Igfbp6, Arln,
Mknk2, Stk4, Cav2, Sema3c, Bmp6, Crip1, Cd74, Pcolce2, Qki, Adgrl4, Fmo1, Chmp5, Inmt, Ddx5, Zfp36l1, Lrat, Pdzd2, Srsf5, Srgn, C4b, Mylip, Lmo7, Gbp2, 2900054C01Rik, Ndst1,
Hnrnph2, LHFP, Vwf, Kitl, Kdr, Rgcc, Hipk3, Clic3, Tgtp1, C1s1, Ivns1abp, Aldh1a1, Pkd2, Calm1, Tprg1l, Ppp1cb, Higd1c, Dennd2b, Pcnp, Aldh2, Npnt, 1200015M12Rik, Hmgn2-ps1, Gsta3, Arhgef26,
Serpinb6a, Cxcr4, Timp3, Cfh, Wars1, Dbp, Ifit3, Krt7, App, Dnajc8, Nptn, Sqstm1, Ces1d, Tsc22d1, Cnn2, Ephx1, Ier3, Vim, Myo1c, H2-Ab1, Lrrc8b, Ahnak, Pakap, Kit, Paip2,
Dazap2, Adgrg6, Rabac1, Tmbim1, Tnn, H2-Ea, Tmem123, Mamdc2, Pmp22, Myo1b, Elovl5, Capns1, Gm7334, Rpl37rt, Rpl11, Amotl2, Selenbp1, Gimap4, Cav1, Lrrc58, Ca2, Jund, Gm10269, Ifitm3, Eva1b,
Gm11702, Gbp7, Pls3, Krt80, Mxra8, Afap1l1, Tcn2, Clic5, Sema3g, Slc43a3, Gprc5a, Fmo2, Lyve1, Crip2, Hnrnpa2b1, Eif1, Ahr, Tcl1b3, Tmcc2, C3, Rpl36a, Clic4, H3f5, Msn, Csde1,
Clec14a, Ifitm1, Spon1, AU020206, Nhsl3, Tff1, Crispld2, Tapbp, Myzap, Slc39a8, Clk1, Fgf1, Pttg1ip, H2-Aa, Pecam1, Hsd11b1, Myl12b, Anp32b, Ctnna1, S100a16, Tsc22d3, Capn2, Ifrd1, Tie1, Pltp,
Tmt1a, Gm4354, Lims2, Rnf145, Tek, Arrb1, H2-Eb1, Snhg8, Epas1, Ltbp4, Plod2, Scgb3a1, Clec1a, Plvap, Gabarapl1, Pdcd5, BC028528, Rab5a, Plagl1, Sptssa, Egr1, Tspan7, Zfp503, Camk2n1, LOC100505088,
LOC100503721, Rps27rt, Jcad, Gnai2, Tgfbr3, Tspan13, Nckap5, Cd47, Marveld1, Igtp, Tbx2, Grem2, Sumo1, Ehd4, Hpgd, Smarca2, Vamp8, Calcrl, Pcbp2, Tns3, Ifitm2, Spock2, Gsn, Cyp2b10, Podxl,
Ace, Arhgef3, 6230424C14Rik, Dusp6, Rpl35a, H2-L, Scd2, Ankrd13a, Dennd5a, Gsk3a, Rps27a, Cat, Prelp, Nrp1, Sumo2, Jup, Plpp3, Hsp90b1, Sptan1, Irgm2, Ndfip1, Cyyr1
